Organism: Homo sapiens
Source: Harmonizome dataset Tahoe Therapeutics Tahoe 100M Perturbation Atlas
Set type: drug perturbation
Association: gene-drug perturbation associations by differential expression of gene following drug perturbation
Measurement: gene expression by RNA-seq

Increased expression (100):
FTH1, GRAMD1B, HSP90AA1, AKAP12, PDE4D, ROBO2, HSP90AB1, DYNC1H1, ERRFI1, THSD4, SAMD4A, SPTBN1, PM20D1, DOCK4, NPM1, CRIM1, UBASH3B, TPM3, RAD51B, FMNL2, HSP90B1, KTN1, TRIO, MACF1, EEF2,
WWOX, TXNRD1, CMIP, KIF5B, PLOD2, HSPA8, BICC1, PDLIM5, TTC28, SRRM2, DST, DNAJC5, FGB, ASPH, SIPA1L1, TOP2A, IGFBP3, LPP, GBE1, FLNB, BRD2, PCBP2, SFTPA2, SYNE2, MKI67,
MAML3, CTNNA1, SEMA3C, NEBL, HNRNPA1, MBNL1, MYH9, HDGF, PTPRM, PITPNC1, CFDP1, EIF3A, RERE, BNIP3L, UTRN, EDIL3, ELL2, MYOF, BIRC3, XRCC6, RPS2, XRCC5, HIVEP2, SMOC1, PYGL,
PDE8A, GOLGA4, BASP1, ACTN1, MGAT5, PRKDC, PRRC2C, APP, TBC1D5, EIF4B, ITGB1, VPS13B, PPP3CA, HNRNPU, EGFR, LDHA, SNX14, CENPF, IMMP2L, CANX, AKAP13, TOP1, SBF2, AHR, SPIDR

Decreased expression (100):
- GAPDH (glyceraldehyde-3-phosphate dehydrogenase)
- FTL (ferritin light chain)
- MT2A (metallothionein 2A)
- TMSB10 (thymosin beta 10)
- IER3 (immediate early response 3)
- RPL19 (ribosomal protein L19)
- ACTG1 (actin gamma 1)
- RPL23 (ribosomal protein L23)
- IGF2 (insulin like growth factor 2)
- HSPA5 (heat shock protein family A (Hsp70) member 5)
- RPLP1 (ribosomal protein lateral stalk subunit P1)
- PABPC1 (poly(A) binding protein cytoplasmic 1)
- RPS21 (ribosomal protein S21)
- TFPI2 (tissue factor pathway inhibitor 2)
- USP3 (ubiquitin specific peptidase 3)
- DENND4A (DENN domain containing 4A)
- POTEF (POTE ankyrin domain family member F)
- TPT1 (tumor protein, translationally-controlled 1)
- RPLP0 (ribosomal protein lateral stalk subunit P0)
- MKLN1 (muskelin 1)
- RPL8 (ribosomal protein L8)
- RPS25 (ribosomal protein S25)
- S100A10 (S100 calcium binding protein A10)
- EIF1 (eukaryotic translation initiation factor 1)
- PFN1 (profilin 1)
- RPS29 (ribosomal protein S29)
- RPS5 (ribosomal protein S5)
- RPS15 (ribosomal protein S15)
- RPS23 (ribosomal protein S23)
- GNAS (GNAS complex locus)
- ERO1A (endoplasmic reticulum oxidoreductase 1 alpha)
- RAB1A (RAB1A, member RAS oncogene family)
- RPL28 (ribosomal protein L28)
- RPS8 (ribosomal protein S8)
- HMGA1 (high mobility group AT-hook 1)
- S100A6 (S100 calcium binding protein A6)
- TM4SF1 (transmembrane 4 L six family member 1)
- RPL35A (ribosomal protein L35a)
- RPS6 (ribosomal protein S6)
- RPS11 (ribosomal protein S11)
- MAP1LC3B (microtubule associated protein 1 light chain 3 beta)
- RPS24 (ribosomal protein S24)
- RPS16 (ribosomal protein S16)
- RHEB (Ras homolog, mTORC1 binding)
- SRGN (serglycin)
- ASTN2 (astrotactin 2)
- RPL36 (ribosomal protein L36)
- S100A9 (S100 calcium binding protein A9)
- RPS19 (ribosomal protein S19)
- LOC112694756 (uncharaterized LOC112694756)
- RPL34 (ribosomal protein L34)
- TAGLN2 (transgelin 2)
- CYP1B1 (cytochrome P450 family 1 subfamily B member 1)
- WTAP (WT1 associated protein)
- KLF6 (KLF transcription factor 6)
- VIM (vimentin)
- SLC38A1 (solute carrier family 38 member 1)
- ZFAND3 (zinc finger AN1-type containing 3)
- OSBPL9 (oxysterol binding protein like 9)
- RPL32 (ribosomal protein L32)
- RPS20 (ribosomal protein S20)
- FAM168A (family with sequence similarity 168 member A)
- SLC2A3 (solute carrier family 2 member 3)
- ZNF207 (zinc finger protein 207)
- TRMT112 (tRNA methyltransferase activator subunit 11-2)
- RPL31 (ribosomal protein L31)
- SERF2 (small EDRK-rich factor 2)
- NOP58 (NOP58 ribonucleoprotein)
- RPL38 (ribosomal protein L38)
- TMEM123 (transmembrane protein 123)
- RPS10 (ribosomal protein S10)
- KMT2E (lysine methyltransferase 2E (inactive))
- MYL12B (myosin light chain 12B)
- BTBD7 (BTB domain containing 7)
- PPDPF (pancreatic progenitor cell differentiation and proliferation factor)
- GNB1 (G protein subunit beta 1)
- CHCHD2 (coiled-coil-helix-coiled-coil-helix domain containing 2)
- IGFBP4 (insulin like growth factor binding protein 4)
- NFKBIA (NFKB inhibitor alpha)
- EGR1 (early growth response 1)
- COXFA4L3 (cytochrome c oxidase associated subunit FA4L3)
- RTN4 (reticulon 4)
- RPL11 (ribosomal protein L11)
- HLA-B (major histocompatibility complex, class I, B)
- PTK2 (protein tyrosine kinase 2)
- PSMD14 (proteasome 26S subunit, non-ATPase 14)
- RPS13 (ribosomal protein S13)
- OLA1 (Obg like ATPase 1)
- COTL1 (coactosin like F-actin binding protein 1)
- KHDC4 (KH domain containing 4, pre-mRNA splicing factor)
- PLEKHB2 (pleckstrin homology domain containing B2)
- UBC (ubiquitin C)
- UPP1 (uridine phosphorylase 1)
- IST1 (IST1 factor associated with ESCRT-III)
- POLR2A (RNA polymerase II subunit A)
- ZNF292 (zinc finger protein 292)
- WBP11 (WW domain binding protein 11)
- FAU (FAU ubiquitin like and ribosomal protein S30 fusion)
- RAB7A (RAB7A, member RAS oncogene family)
- RPL39 (ribosomal protein L39)

Gene list: Diphenhydramine_NCI-H2030
Diphenhydramine perturbation in NCI-H2030 cell line (Tahoe Therapeutics)
